# BRD-U88878891_-666_A375_6.0_h_10.0_um

Organism: Homo sapiens
Source: Harmonizome dataset LINCS L1000 CMAP Signatures of Differentially Expressed Genes for Small Molecules
Set type: small molecule perturbation
Association: gene-small molecule associations by differential expression of gene following small molecule perturbation
Measurement: gene expression by L1000 assay

Increased expression (21):
1060P11.3, AKT3, ASS1, CCN1, FGB, FGG, FOLR1, HOPX, HSPA1A, LAPTM4B, LGALS3, MSLN, MT1E, MT1F, MT1X, PRODH, RABAC1, RGS2, TNFSF10, TUBA4A, WT1

Decreased expression (9):
HES1, ADI1, SORD, SLC16A1, DDIT4, RPS4Y1, ATF5, G3BP1, NQO1
